Set: OGA
Organism: Homo sapiens
Source: Harmonizome dataset CM4AI KOLF21J CRISPRi Gene Perturbation Atlas
Set type: gene perturbation
Association: gene-gene perturbation associations by differential expression of gene A following perturbation of gene B
Measurement: gene expression by RNA-seq

Increased expression (288):
ASPDH, LILRB3, ASB18, SNX4, KDM6B, ALPK2, SLC39A5, PTGFR, CXCL2, TRPV6, SFTPD, ABCG5, C1orf146, TRIL, KCNJ9, OSBPL6, NXPH4, MUC1, CD160, OR2A42, GLUD2, HGD, HORMAD2, BHLHE22, UNC13C,
DRICH1, VDR, ACCS, C2orf80, LRRC10B, ARRDC2, ATP1A4, ETV2, THEMIS, ABCA4, HES2, C12orf42, EPHB3, PLA2G10, DDX53, CYSRT1, METTL21C, SOST, GALR3, UTRN, PRDM13, PARP10, OCM2, FABP12, DLX4,
F2, PRSS36, LATS2, CCDC38, DLL4, COL15A1, IL2RA, TAS2R19, EBI3, SPMIP11, FMO1, CEACAM6, ABCC11, ADRB1, ASB9, MYEOV, GPR37L1, IMPG2, MS4A5, ROPN1, ST3GAL6, BARX1, ELOVL3, DUSP8, CAPN9,
SPMIP2, ZC3H11C, TNS1-AS1, GLYATL1B, PPDPFL, FNDC11, ITPRID1, TAMALIN, MARCHF10, MT4, GBP1, OPRM1, S100B, MYOT, PLEKHD1, ENPP6, ABCC3, CD6, AGTR1, INHBE, HTR6, FGF20, CARD16, CARD18, POLA2,
ROBO4, A4GALT, TMPRSS11E, FOXL2, OR9H1, GHRHR, LRIT3, SLC22A25, CALCA, CCR6, EDAR, PCDHB13, TLE6, PTPRQ, RPS19, IL12RB1, SYCP1, BSND, HIGD1B, IBA57, CALHM3, LAIR1, F2RL2, CPA2, TREH,
PSKH2, ALDH3B1, TBXA2R, ENTPD8, C22orf42, VWA3A, FBP1, SCT, CAMK2B, EDN3, SUPT20HL1, KLK3, NLRC3, CERS3, CST6, TCEANC, SERPINB13, SERPINB11, HSPA1L, KLHL41, CER1, CNGB3, EGR2, RGS4, RIBC1,
C4B, CCNA1, CNRIP1, ADAM18, ETV3L, NPY2R, ADRA2A, GOLGA8A, OR52N2, CD27, PSG9, PLAC1, IGF2, SVOP, HLA-DOB, PRR35, RWDD2A, CRYBA1, CD200R1, SCNN1B, SCNN1D, SPATA16, TPTE2, GRIN1, CLIC5,
BIN2, PAQR6, SLC8A3, CD8B, GRAPL, AMER3, POU3F2, TMIGD3, PARP15, ABHD1, LAMP5, CHRM1, SFN, CYP2C19, CYP2J2, FUT6, ROM1, NOS2, SLITRK3, CIB3, HTR4, KPNA7, LRRC46, OR6B1, LKAAEAR1,
APOA1, ZNF366, CEACAM21, MEIOB, CPZ, CD36, ZNF471, LAG3, TEX35, ALLC, ANGPTL5, COPS9, PCNA, BMPR2, SLC25A6, ATP1B3, SETD1A, MRPL9, CACNB3, ABTB3, ZNF587, TP53INP1, RPS16, AMZ1, NOMO3,
NUDT3, CCT6A, EXD1, MRPL53, STRN4, DDIT4, AKR1A1, PDZD2, SMAD9, RBM12, BDP1, TUBB4A, PRSS23, DYSF, EVL, SCO1, RPL21, HMGB3, RPS13, TPT1, PLIN3, FTL, RPL39L, PLOD3, CHCHD2,
MRPL48, RPL19, RPS12, SH3RF1, RNF4, POLRMT, SERPINB9, MGAT4C, CXADR, RHBDD2, GOLGA3, CCNG1, B3GAT1, BBS9, NR2C2, KBTBD2, IL15, CLTA, VPS29, EIF6, FZD2, NUCKS1, TBC1D31, HES6, DTWD2,
RBM48, TMEM259, ZNF350, UBXN8, MTRF1, ATP6V1E1, VPS54, CADPS, DDX18, TJP2, AQP11, ORC4, CCT7

Decreased expression (159):
LRP3 NAXD OGA MZT1 ANKRD7 PAQR4 MOB3A FAM171A2 TTYH2 SMYD3 ANKMY2 ALOX12B NYAP1 KDM3B KMT5C UTP3 NBEA ZNF667 ADIPOR2 CYB561D2 ARHGAP24 NEMP1 CRNKL1 NCK1 TBCK
RYBP OLFM3 EXO5 PLA2G4B LYST SLC5A2 FAM86B2 TRIM72 RAI2 TPPP FAM156A GPRC5A GPR179 SLIT1 ACADL IL17RC FXYD2 PSORS1C2 PRSS27 FOXL2NB C22orf15 SYT4 CALR3 DNAH10 MESP2
PLCL1 TAPBPL ZGLP1 CYP4X1 CPXM1 MTX2 ODAD1 TEDC1 CFAP91 CNR1 TTC29 FOXM1 PARVG GABRB2 SOX21 MASP2 ETNPPL CDH15 PANK4 HSD17B2 P2RY2 EDN1 GPX2 F12 GALK1
WARS1 ASPSCR1 MMP17 CPD TMSB15B ZNF217 C1GALT1 LYSET NUDT13 C19orf47 RSPH3 MYBL1 ARMC3 UGT3A1 AOPEP FAS TMEM130 RARB PHLDB1 RTN1 ABCC1 STRIP2 OSTC EID1 CCDC18
ISCU UBE3A QTGAL GCA LDAF1 EIF2A KGD4 IPO4 SPTLC2 CD55 PODXL KLK10 IL20RA AHDC1 FAM217A ANKDD1B HAUS7 TMEM276 MTNAP1 VCF1 ZNF844 ZNF689 DDX10 CDK17 CCT4
ESRRA NME6 NPHS1 SYT3 RHPN1 TMBIM4 CCDC134 DPYSL2 B4GAT1-DT RIMKLA TMEM253 HIP1 HASPIN ZNF626 ZMAT1 TMEM219 PEX3 CYB5R5 GIT1 FZD3 DAP3 SIPA1L1 MTMR9 BCKDHB PROSER2
FHIT GAN PACSIN2 SMG5 NFS1 SLC30A6 CLDN3 MAP7D1 ANKRD40
